Gene list: CPC020 PC3 6H-BRD-K62300190-10.0
Species: Homo sapiens
Database: Enrichr library LINCS L1000 Chem Pert
Set type: genes differentially expressed after treatment with a drug or compound
Resource: https://clue.io/

Up-regulated or higher (30):
- CCL25 (C-C motif chemokine ligand 25)
- SLC27A3 (solute carrier family 27 member 3)
- ENTREP3 (endosomal transmembrane epsin interactor 3)
- ZWINT (ZW10 interacting kinetochore protein)
- ZXDB (zinc finger X-linked duplicated B)
- BTF3P11 (basic transcription factor 3 pseudogene 11)
- ADH5 (alcohol dehydrogenase 5 (class III), chi polypeptide)
- ZWILCH (zwilch kinetochore protein)
- ADAM28 (ADAM metallopeptidase domain 28)
- PRCP (prolylcarboxypeptidase)
- SMC1A (structural maintenance of chromosomes 1A)
- LOXL1 (lysyl oxidase like 1)
- GPC1 (glypican 1)
- EPHA3 (EPH receptor A3)
- ZXDC (ZXD family zinc finger C)
- GUF1 (GTP binding elongation factor GUF1)
- C11orf71 (chromosome 11 open reading frame 71)
- EPOR (erythropoietin receptor)
- CRYZ (crystallin zeta)
- MAIP1 (matrix AAA peptidase interacting protein 1)
- RAB11B (RAB11B, member RAS oncogene family)
- GRIK1 (glutamate ionotropic receptor kainate type subunit 1)
- DHRS12 (dehydrogenase/reductase 12)
- CDC42EP1 (CDC42 effector protein 1)
- CCDC59 (coiled-coil domain containing 59)
- FBXO9 (F-box protein 9)
- DPT (dermatopontin)
- CAPN10 (calpain 10)
- BHLHE40 (basic helix-loop-helix family member e40)
- H4C4 (H4 clustered histone 4)

Down-regulated or lower (13):
FKBP4, DPF2, DPM3, NPM3, ATP2B2, CREBZF, PPIB, IL16, HUS1, NPM1, LOC100508797, ALAD, KRT31
